# Oleamide

Organism: Homo sapiens
Source: Enrichr library LINCS L1000 Chem Pert Consensus Sigs
Set type: genes differentially expressed after treatment with a drug or compound
Resource: https://maayanlab.cloud/sigcom-lincs/#/Download

Up-regulated or higher (248):
MX2, SCRG1, PLAC8, SLIT1, CIAPIN1, EIF6, NAP1L2, PIP4K2C, FABP7, SPRY2, EXOC3, CXCL12, TRAPPC2L, EIF2S2, FOXJ3, CXCL10, DTX4, RGS4, PTPRZ1, UST, WASHC5, STATH, SH2B3, SORBS3, SEH1L,
SMAD3, XBP1, MAP1A, HSPA6, SRSF6, KAZN, ZNF423, GAP43, AMDHD2, FAM3C, ISYNA1, SLC6A3, MMP1, PROS1, SC5D, MEIS1, FOXG1, RNASE1, MCUR1, CSRP1, CCL2, NXT2, TFPI, TAGLN2, LDOC1,
QPRT, IRF8, ARMCX6, CHD1, PDP1, HAPLN1, MEF2C, STEAP1, HOXC10, LPAR2, S100A8, BPIFA1, FAH, IFNGR2, TRIM29, DUSP6, SUSD4, ABCG2, HSD17B2, CCL8, PBX1, IL13RA2, KRT1, CEACAM6, PLP1,
BZW2, CCN2, ELOVL4, ZNF331, SLC15A2, PDGFA, DAPK1, FBXO21, PPP1R3C, VPREB1, PROM1, WDTC1, ERLIN2, KRAS, LAMP5, G3BP1, ATP9A, SAMD4A, SLC75A1, SUB1, TTC39A, ORC1, PPOX, SPINK5, ENC1,
CLIP3, ARID5B, SLC22A4, SH3BGRL, DNMBP, KCNMB1, CYP26A1, SUV39H1, POLR3G, MEIS2, WFS1, DRAM1, UFC1, SLC16A1, LAS1L, MDN1, TUBB2A, MN1, PTBP2, LYPD1, YWHAZ, NT5E, PDE2A, CD200, GAL,
NSFL1C, PTPRE, GMFB, ALDH7A1, PNP, MAOB, HBB, GSPT2, CA2, EIF5A, S100A9, CHIC2, SNRPB, PRUNE2, CEACAM5, ASXL2, LIN28A, FA2H, SRD5A1, NTS, RPS5, ALDH5A1, PLEKHM1, PDGFRA, CSE1L,
CXCL11, DEDD, TIMM22, CASP10, CD40, PHKA1, SOBP, TFAP2C, PCNA, PRPF4, CHD1L, CXCL14, NSF, DLK1, ST6GALNAC5, LIPT1, GALNT6, LYN, MS4A6A, HSD17B11, NAE1, MCM5, SELENOW, TUBA1A, HNRNPL,
SMPDL3A, APEX1, PLPP3, WT1, NKX2-2, PFKP, TNFAIP6, JADE2, STARD5, CLCA2, GDI2, CXCL9, SSBP2, PSMB10, ZNF468, OLFM1, IMPA2, SF3B4, SUSD5, CYP4B1, GSTT1, PIP5K1B, GPATCH8, INPP5F, APOD,
ETV5, CNN1, SCG2, YTHDF1, LMO3, SNX7, PIP, SHB, ADGRG2, NHP2, MAPRE1, POLR2D, ACSBG1, TNS1, XPO1, FERMT1, SSPN, CYP1B1, OXCT1, ADAM28, LGALS9, PNO1, PEX11B, DKK1, NANOG,
LIG1, CDC20, HOXB7, RCAN1, SDC4, NLGN4X, SMTN, PSMB4, CLDN10, FLRT3, TOR1AIP1, GREM1, PSMD4, ALDH1A2, ACOT9, PCM1, NPTX2, GAS7, FEZ1, FCRL2, SCAND1, PEX2, FXYD2

Down-regulated or lower (244):
TIMP3 FOLR1 LEPR COL15A1 IGHMBP2 MAF GGH HGD INHBA PRAME LRRFIP1 C4BPB IMMT ALDH2 SUN2 PTPRM MKNK2 CCNG2 FABP4 CKB MAD2L1 PPARG ADIPOR2 AHNAK NUAK1
IQGAP2 MVP LPIN1 ISG15 HECA CCN1 TPD52L1 FGF9 SERPINA1 STK38 HSD11B1 CALB2 ECM2 PDGFC CARMIL1 ITGB7 BAD MMP9 ALDH8A1 SYNE1 NUPR1 CAVIN2 DHRS2 FN1 BAX
ATAD2 SYNGR2 ASPN ABAT ACSM3 EMP1 RBP4 ABLIM1 AK1 CD36 CAST HK2 MYRF FAIM LUM PRKCH SERPINF1 CCNL1 BST2 NNAT CCL19 TYMP PRDX2 TNIP1 SFRP4
SERPINA3 SMARCA1 SPINK1 KCTD12 TMEM204 CXCL3 TNFSF13 YEATS2 TBC1D31 MSMO1 CLIC3 C1R COBL ANXA1 AGR2 F12 VCL S100A2 CXCL8 IFI27 AMACR DSP CXCL1 LRRN3 TNNC1
CD14 G0S2 MSRA ALDH1A1 ID4 AGT LAMA3 PLOD2 ALDH3A1 PPL MECOM LAMB1 IL6ST GOLGA8A C1S EPCAM ASNS CXCL2 RASA4 CSRP2 ABLIM3 GJA1 PTGIS LSM5 GOLGA8H
LRIG1 CALML4 COL4A1 LEF1 STXBP2 TBL1X IFRD1 NRCAM CSF2RB PNN ORM1 PALLD GNAS CALB1 NEDD4L SCD TPM4 CST7 CYTIP SLC1A1 FAM117A RGCC REPS2 RAD23B MAOA
THBS4 FKBP9 GDE1 TNFSF10 DCPH1 EML2 RALGDS VWA8 BTK CD320 ACSL1 BNIP3 IL32 AKAP1 NELL2 ELK3 JMJD6 COXFA4L2 KDM3A NMRK1 TNNT1 CERS4 TGFBI PEG10 F3
ROBO1 RRN3 HEBP1 DSG2 TM7SF2 P4HTM FABP1 VCAN CA12 ENPP2 CUL1 CSNK1E TBC1D4 PLS3 FGB METRN NDRG1 PPM1H CHP1 GADD45A SYBU IGFBP2 ST3GAL5 HPN CTTN
ABCA8 DEPP1 BUB1B ABCB1 WIPI1 CYB561 TNFRSF11B SQLE CRK LPXN FHL2 RTN2 GNAI1 DACH1 PRKAR2B PFKFB3 RARRES2 BAMBI MTX2 LAMP3 COL6A3 FKBP5 GNG11 MBD2 LGR5
ACTN4 ZBTB16 MYO5C ARL6IP5 CTSB HSPA2 GCHFR THOC2 LHFPL6 CLGN CDC34 ITGB4 DDIT4 NRP1 MYO6 ITGA6 CDKN2A RMND1 BSG
